MI-773
Homo sapiens, Harmonizome dataset DeepCoverMOA Drug Mechanisms of Action

Link: https://pubchem.ncbi.nlm.nih.gov/compound/52938482
Set type: drug perturbation
Association: gene-small molecule associations by differential expression of gene following small molecule perturbation
Measurement: protein expression by mass spectrometry

High expression (100):
- CDKN1A (cyclin dependent kinase inhibitor 1A)
- TP53I3 (tumor protein p53 inducible protein 3)
- MDM2 (MDM2 proto-oncogene)
- TP53 (tumor protein p53)
- GDF15 (growth differentiation factor 15)
- SERPINB5 (serpin family B member 5)
- SERPINE1 (serpin family E member 1)
- FAS (Fas cell surface death receptor)
- PRX (periaxin)
- GGT2P (gamma-glutamyltransferase 2, pseudogene)
- CCND1 (cyclin D1)
- RINL (Ras and Rab interactor like)
- ZMAT3 (zinc finger matrin-type 3)
- LACC1 (laccase domain multifunctional purine nucleosidase 1)
- FDXR (ferredoxin reductase)
- LRP10 (LDL receptor related protein 10)
- CYP4F11 (cytochrome P450 family 4 subfamily F member 11)
- RRM2B (ribonucleotide reductase regulatory TP53 inducible subunit M2B)
- DGKA (diacylglycerol kinase alpha)
- FHL2 (four and a half LIM domains 2)
- PPARD (peroxisome proliferator activated receptor delta)
- EPS8L2 (EPS8 signaling adaptor L2)
- APOBEC3C (apolipoprotein B mRNA editing enzyme catalytic subunit 3C)
- TNFRSF10B (TNF receptor superfamily member 10b)
- PSTPIP2 (proline-serine-threonine phosphatase interacting protein 2)
- CNTROB (centrobin, centriole duplication and spindle assembly protein)
- SESN2 (sestrin 2)
- ARVCF (ARVCF delta catenin family member)
- PARD6G (par-6 family cell polarity regulator gamma)
- CMBL (carboxymethylenebutenolidase homolog)
- SLFN5 (schlafen family member 5)
- MAPKBP1 (mitogen-activated protein kinase binding protein 1)
- BAX (BCL2 associated X, apoptosis regulator)
- CELSR3 (cadherin EGF LAG seven-pass G-type receptor 3)
- TTYH3 (tweety family member 3)
- PDCD4 (programmed cell death 4)
- TNFRSF6B (TNF receptor superfamily member 6b)
- ABAT (4-aminobutyrate aminotransferase)
- TMEM63B (transmembrane protein 63B)
- SERPINB8 (serpin family B member 8)
- SYTL1 (synaptotagmin like 1)
- TIGAR (TP53 induced glycolysis regulatory phosphatase)
- APOE (apolipoprotein E)
- ITPKC (inositol-trisphosphate 3-kinase C)
- TFDP2 (transcription factor Dp-2)
- RAD54L (RAD54 like)
- BTBD3 (BTB domain containing 3)
- H1-0 (H1.0 linker histone)
- CPPED1 (calcineurin like phosphoesterase domain containing 1)
- MKNK2 (MAPK interacting serine/threonine kinase 2)
- BANF1 (barrier to autointegration nuclear assembly factor 1)
- ABHD4 (abhydrolase domain containing 4, N-acyl phospholipase B)
- TAP1 (transporter 1, ATP binding cassette subfamily B member)
- ANXA4 (annexin A4)
- RHOD (ras homolog family member D)
- TDG (thymine DNA glycosylase)
- DDB2 (damage specific DNA binding protein 2)
- EWSR1 (EWS RNA binding protein 1)
- PTPRE (protein tyrosine phosphatase receptor type E)
- GSS (glutathione synthetase)
- PGPEP1 (pyroglutamyl-peptidase I)
- LAMB3 (laminin subunit beta 3)
- F5 (coagulation factor V)
- POTEE (POTE ankyrin domain family member E)
- GBE1 (1,4-alpha-glucan branching enzyme 1)
- BORCS7 (BLOC-1 related complex subunit 7)
- VIM (vimentin)
- PML (PML nuclear body scaffold)
- LAMC2 (laminin subunit gamma 2)
- ATG4A (autophagy related 4A cysteine peptidase)
- UNC13C (unc-13 homolog C)
- FBF1 (Fas binding factor 1)
- KDM4B (lysine demethylase 4B)
- FBXO22 (F-box protein 22)
- TNFRSF10D (TNF receptor superfamily member 10d)
- MICALL1 (MICAL like 1)
- VTN (vitronectin)
- SHFL (shiftless antiviral inhibitor of ribosomal frameshifting)
- ADGRG1 (adhesion G protein-coupled receptor G1)
- CCN2 (cellular communication network factor 2)
- IKBIP (IKBKB interacting protein)
- PHLDB3 (pleckstrin homology like domain family B member 3)
- APOBEC3D (apolipoprotein B mRNA editing enzyme catalytic subunit 3D)
- XPC (XPC complex subunit, DNA damage recognition and repair factor)
- ICAM5 (intercellular adhesion molecule 5)
- YPEL5 (yippee like 5)
- ALDH1A3 (aldehyde dehydrogenase 1 family member A3)
- UBTD2 (ubiquitin domain containing 2)
- FIG4 (FIG4 phosphoinositide 5-phosphatase)
- DES (desmin)
- FTH1 (ferritin heavy chain 1)
- RETSAT (retinol saturase)
- RNASE4 (ribonuclease A family member 4)
- MVP (major vault protein)
- EFNB1 (ephrin B1)
- MKRN1 (makorin ring finger protein 1)
- HMOX1 (heme oxygenase 1)
- ASS1 (argininosuccinate synthase 1)
- FUCA1 (alpha-L-fucosidase 1)
- ATF3 (activating transcription factor 3)

Low expression (100):
BIRC5, NEIL3, RAD51AP1, FBXO5, ZWINT, CCNA2, RGS3, TK1, PCLAF, CLSPN, CCNB1, PRR11, SURF2, ANLN, PIMREG, KIF22, CDCA8, C5orf34, PLK1, MCM10, CDCA5, TPX2, KIF20A, AURKB, TACC3,
TOP2A, NUSAP1, RRM2, CDC25B, NET1, KIF18A, DLGAP5, UBE2S, CDC20, DNAH5, CENPF, CKS2, PRC1, CDC7, BUB1, CDCA2, EXO1, KIF2C, STIL, INCENP, NDC80, KIFC1, CCNB2, KNL1, SGO2,
ESCO2, WEE1, MASTL, HELLS, USP37, UBE2T, HMMR, ECT2, CEP55, TIPIN, KMT5A, ORC6, RACGAP1, KIF11, UBE2C, SPDL1, SKA3, CHEK1, MELK, KIF23, MCM8, NUF2, MIS18BP1, PHF19, PKMYT1,
DTL, GREB1, CKAP2, SACK1D, SKA1, WDR76, DEPDC1, ARHGAP11A, SLBP, H3C1, DONSON, SHCBP1, CHAF1A, DEPDC1B, ASPM, RAD54B, CCNE2, UHRF1, KNSTRN, DOCK3, CENPQ, ESAM, PEG10, KIF20B, SUV39H1
